# Quinestrol_SW 1271

Organism: Homo sapiens
Source: Harmonizome dataset Tahoe Therapeutics Tahoe 100M Perturbation Atlas
Set type: drug perturbation
Association: gene-drug perturbation associations by differential expression of gene following drug perturbation
Measurement: gene expression by RNA-seq

Quinestrol perturbation in SW 1271 cell line (Tahoe Therapeutics)

Increased expression (100):
- ZSWIM6 (zinc finger SWIM-type containing 6)
- HMGA2 (high mobility group AT-hook 2)
- ITGA2 (integrin subunit alpha 2)
- AGAP1 (ArfGAP with GTPase domain, ankyrin repeat and PH domain 1)
- INTS6 (integrator complex subunit 6)
- KCNMA1 (potassium calcium-activated channel subfamily M alpha 1)
- HIVEP2 (HIVEP zinc finger 2)
- PALM2AKAP2 (PALM2 and AKAP2 fusion)
- SLC4A7 (solute carrier family 4 member 7)
- SQSTM1 (sequestosome 1)
- DST (dystonin)
- SLC38A2 (solute carrier family 38 member 2)
- POTEF (POTE ankyrin domain family member F)
- EGFR (epidermal growth factor receptor)
- PRKCA (protein kinase C alpha)
- CD55 (CD55 molecule (Cromer blood group))
- UBE2H (ubiquitin conjugating enzyme E2 H)
- MACF1 (microtubule actin crosslinking factor 1)
- FNDC3B (fibronectin type III domain containing 3B)
- ERO1A (endoplasmic reticulum oxidoreductase 1 alpha)
- PLOD2 (procollagen-lysine,2-oxoglutarate 5-dioxygenase 2)
- TPT1 (tumor protein, translationally-controlled 1)
- ABTB2 (ankyrin repeat and BTB domain containing 2)
- RUNX1 (RUNX family transcription factor 1)
- HSP90B1 (heat shock protein 90 beta family member 1)
- SVIL (supervillin)
- ATXN1 (ataxin 1)
- AKAP12 (A-kinase anchoring protein 12)
- NFAT5 (nuclear factor of activated T cells 5)
- JAK1 (Janus kinase 1)
- FN1 (fibronectin 1)
- FAM168A (family with sequence similarity 168 member A)
- SMURF1 (SMAD specific E3 ubiquitin protein ligase 1)
- MAP4K5 (mitogen-activated protein kinase kinase kinase kinase 5)
- FOXO3 (forkhead box O3)
- PABPC1 (poly(A) binding protein cytoplasmic 1)
- LOC102724023 (glutamine amidotransferase class 1 domain containing 3B)
- ZFP36L1 (ZFP36 like 1 zinc finger CCCH-type)
- OGA (O-GlcNAcase)
- ELOF1 (elongation factor 1)
- PCED1B (PC-esterase domain containing 1B)
- BCAR3 (BCAR3 adaptor protein, NSP family member)
- PNISR (PNN interacting serine and arginine rich protein)
- PRR16 (proline rich 16)
- CLIC4 (CLIC family member 4)
- PIAS2 (protein inhibitor of activated STAT 2)
- SH3KBP1 (SH3 domain containing kinase binding protein 1)
- MPRIP (myosin phosphatase Rho interacting protein)
- HSP90AB1 (heat shock protein 90 alpha family class B member 1)
- FLNA (filamin A)
- BICD1 (BICD cargo adaptor 1)
- PURA (purine rich element binding protein A)
- DTNA (dystrobrevin alpha)
- SASH1 (SAM and SH3 domain containing 1)
- RBM6 (RNA binding motif protein 6)
- MTR (5-methyltetrahydrofolate-homocysteine methyltransferase)
- NPAS2 (neuronal PAS domain protein 2)
- HERC4 (HECT and RLD domain containing E3 ubiquitin protein ligase 4)
- SPOCK1 (SPARC (osteonectin), cwcv and kazal like domains proteoglycan 1)
- LMO7 (LIM domain 7)
- ESYT2 (extended synaptotagmin 2)
- TAOK1 (TAO kinase 1)
- CSNK1A1 (casein kinase 1 alpha 1)
- PER1 (period circadian regulator 1)
- CEMIP2 (cell migration inducing hyaluronidase 2)
- JARID2 (jumonji and AT-rich interaction domain containing 2)
- ATP1B3 (ATPase Na+/K+ transporting subunit beta 3)
- SENP6 (SUMO specific peptidase 6)
- KIRREL1 (kirre like nephrin family adhesion molecule 1)
- ELF2 (E74 like ETS transcription factor 2)
- TAGLN2 (transgelin 2)
- FNDC3A (fibronectin type III domain containing 3A)
- ITPR1 (inositol 1,4,5-trisphosphate receptor type 1)
- SMURF2 (SMAD specific E3 ubiquitin protein ligase 2)
- TSC22D2 (TSC22 domain family member 2)
- CAVIN1 (caveolae associated protein 1)
- KLF6 (KLF transcription factor 6)
- JUND (JunD proto-oncogene, AP-1 transcription factor subunit)
- PMEPA1 (prostate transmembrane protein, androgen induced 1)
- MRTFA (myocardin related transcription factor A)
- TRAM2 (translocation associated membrane protein 2)
- SERPINE2 (serpin family E member 2)
- FOS (Fos proto-oncogene, AP-1 transcription factor subunit)
- SHPRH (SNF2 histone linker PHD RING helicase)
- KDM2A (lysine demethylase 2A)
- PACS1 (phosphofurin acidic cluster sorting protein 1)
- CPEB4 (cytoplasmic polyadenylation element binding protein 4)
- JUN (Jun proto-oncogene, AP-1 transcription factor subunit)
- PODXL (podocalyxin like)
- CTDSPL (CTD small phosphatase like)
- COL5A1 (collagen type V alpha 1 chain)
- TLE4 (TLE family member 4, transcriptional corepressor)
- TPI1 (triosephosphate isomerase 1)
- DCBLD2 (discoidin, CUB and LCCL domain containing 2)
- MARCKS (myristoylated alanine rich protein kinase C substrate)
- CAMSAP2 (calmodulin regulated spectrin associated protein family member 2)
- RSF1 (remodeling and spacing factor 1)
- CYTH1 (cytohesin 1)
- KAT2B (lysine acetyltransferase 2B)
- NPEPPS (aminopeptidase puromycin sensitive)

Decreased expression (100):
VIM, TMSB10, GAPDH, ZNF292, DSCAM, PHLDB2, TAS2R14, OSMR, SMYD3, LDHA, ANKRD28, IGFBP3, LOC112694756, RPL4, TBC1D5, TGFBR2, FAF2, MBD5, STAT1, SCAF11, RBM39, THSD4, ITGB1, TRIO, KIAA1328,
RPL23, NUP98, DNER, ECT2, ERRFI1, RAD51B, CDCP1, NIPBL, PHF3, YAP1, NAMPT, VPS13A, TCERG1, SEPTIN2, LRRFIP2, NOP58, SMG1, NFKBIZ, PRPF40A, REV3L, NAP1L1, CENPP, RPL30, PRPF8, BSG,
PPFIA1, MATR3, EEF2, XPO1, TLK1, TAF1D, TPX2, SEMA4B, ZCCHC7, IMMP2L, ANKRD12, RAB1A, KMT2A, RPL37, AHNAK, COPB1, ATG7, IGF1R, ARHGEF12, ZBTB44, MAP3K5, CENPF, TMEM123, HNRNPH1, CCT4,
PAPOLA, YBX1, HJURP, NT5E, GNAS, RRBP1, RAPGEF6, SOD2, BCKDHB, NMT1, MNAT1, TPM4, AKAP13, IARS1, EIF3A, SMC4, RBM25, RPLP1, RPS20, BIRC2, SREK1, DLG1, DYNC1H1, ATM, RACGAP1
